Organism: Homo sapiens
Source: Harmonizome dataset LINCS L1000 CMAP Signatures of Differentially Expressed Genes for Small Molecules
Set type: small molecule perturbation
Association: gene-small molecule associations by differential expression of gene following small molecule perturbation
Measurement: gene expression by L1000 assay

Increased expression (33):
ELOVL5, A2M, MFAP3L, CXADR, SFN, GRIA2, DNAJB6, CDH2, CXCL14, LEF1, CDH1, CPB1, ST6GALNAC5, TIAM1, MMP9, YWHAE, HBB, PRPS2, AQP3, FTO, MAN1A1, RTN1, IL1R2, ENO2, SLC39A8,
MRPS30, CHI3L1, PLAT, CADM1, HSPA2, MAP7, TNFRSF21, SCGB2A2

Decreased expression (23):
TACSTD2, MYRF, JPT1, HILPDA, MN1, ALDH1A1, PDZK1IP1, ANXA3, SLC16A5, ZNF185, HLA-DQA1, PIK3C2B, AKR1B10, IGHM, 1060P11.3, TPM1, CCN1, SERPINB2, HOPX, IGFBP4, GSTM3, RPS26, LOXL2

Gene set: BRD-A50737080_CGK-733_HCC515_24_h_1.11_um
